# HttQ74 Changed Genes After 1 D Of Induction In PC12 Cells GSE10581

Organism: Mus musculus
Source: Enrichr library HDSigDB Mouse 2021
Set type: gene signatures collected for Huntington's disease research
Resource: https://www.hdinhd.org/

Genes (122):
Suox, Slc5a5, Nme6, Mfge8, Unc80, Plcd1, Gpr62, Slc25a20, Mrps15, Specc1l, Slc66a2, Zmynd8, Snx18, Bcat2, Cerk, Phyhd1, Dpp9, Prkar2a, Arl6, Ocm, Krt1, Calm1, Slc9b1, Wdr27, Ampd3,
Cdc14a, Cfap126, Frmd8, Mad2l1bp, Ercc1, Abcf2, Lgals1, Fbxo33, C9, Cald1, Furin, Lhfpl5, Hunk, Rps16, Lypla2, Chchd5, Panx2, Nnmt, Pirt, Rgs2, Mpv17, Plxnb1, Krt2, Ccl7, Pigl,
Umodl1, Tmem74, Nim1k, Jak2, Nr2c1, Pla2g15, Kdm8, Ier5l, Hoxb13, Hadha, Dbndd2, Rflnb, Mapk13, Tmem62, Dnpep, Hoxc10, Naa20, Psmb8, Adhfe1, Herpud1, Mgst3, Pih1d1, Hoxb5, Pex16, Amhr2,
Asmt, Sgsm3, Ltbp3, Ttf2, Hoxa11, Nid2, Ppt2, Trpv2, Tmem121b, Amfr, Drc2, Bad, Atp6v1g2, Utp18, Mdc1, Tekt2, Rcbtb2, Gnl2, Tpbg, Smad4, Fkbp8, Smpd3, Loxl3, Hormad2, Slc39a6,
Srgap1, Plekhh1, Psen1, Gls, S1pr5, S100a3, Acy3, Gpr135, Pde9a, Ttc9, Helb, Arhgap18, Osbpl8, Cript, Dtx3, S100a13, Epb41l4a, Armc8, Sec24d, Praf2, Tdrd5, Cbx6

Study: GSE10581
